Set: Unique Distinguishes Regenerative Spermatogonial GSE131653 1
Species: Mus musculus
Database: Enrichr library RNAseq Automatic GEO Signatures Mouse
Study: GSE131653
Set type: genes differentially expressed between conditions of a GEO RNA-seq study

Up-regulated or higher (250):
1500009L16Rik 1700024G13Rik 2900026A02Rik Abca1 Abhd14a Abhd6 Abr Acrbp Acy3 Adgrl2 Ado Afp Aldh6a1 Aldh7a1 Amot Ap1m2 Aplp1 Arhgap26 Arhgap9 Arid2 Arln Arpc4 Atad2 Atox1 B4gat1
Bcl6b Btnl12 Ca6 Capg Cbln2 Ccdc141 Ccdc162 Ccnd2 Cd164 Cd7 Cd82 Cd9 Cd93 Cdk1 Chn2 Chrna4 Cited2 Cmtm8 Coro1a Cox7b2 Crygs Cst3 Cpn1 Cyp2u1 Cyp4f16
Dalrd3 Dcaf12 Dedd Dhrs7b Dmrt2 Dnajc10 Dusp6 Egr2 Ell3 Elovl6 Emb Eomes Epg5 Erbb3 Esrp1 Etv4 Etv5 F2r Fahd1 Fam111a Fam3d Fam81a Fancb Fgl1 Fhip2a
Foxc2 Frmd6 Fryl Fst Fxyd6 Fyn G2e3 Gfpt2 Gfra1 Glis3 Glrx2 Gm12573 Gm8126 Gm9 Gmpr Gngt2 Gpsm3 Gpx1 Gsta4 Gstt2 Gtf2a1 Hectd1 Helz Hhex Hs3st3b1
Id4 Ifnar2 Igf2 Il17rd Il1r2 Iqcg Itga6 Jdp2 Kat2b Kcnc2 Kcnj15 Klk8 Kmt2c Krt18 Lat Lhx1 Lrp1 Lrriq4 Lzts1 Mapk11 Mapk12 Marveld2 Mb21d2 Mcam Med13l
Med14 Mical2 Mmp9 Mnd1 Mpzl2 Mrpl58 Msmo1 Mtus1 Ndufv1 Neb Nefm Nherf1 Nid1 Nipbl Nkap Nlrp4f Npepl1 Nxph4 Ocln Ooep Optn Or2y7 Osbpl3 Ovol2 Parl
Pclaf Pcp4l1 Pde1c Pdk1 Pdzd2 Pip4k2a Pitpnc1 Pla2g7 Plvap Plxdc2 Pmaip1 Pomp Ppic Ppm1j Ppp1cb Ppp3ca Prkch Prrx2 Ptbp3 Ptgr1 Ptpn13 Ptpn9 Rab25 Rab4a Rasgrp2
Rasl11a Rbpms Ret Rhebl1 Rhoc Rora RP23-220F20.2 Rpl22l1 Rpl39 Rps6kb2 Rspo2 S100a6 Sall4 Scmh1 Sdcbp2 Selenok Sephs1 Septin11 Septin7 Serp2 Sez6 Sfrp2 Shisa5 Sipa1 Ska2
Slc16a11 Slc35f2 Slc38a1 Slc66a2 Smim22 Smoc2 Snrpn Sphk1 Spry1 Spry4 Sult5a1 T Tagln2 Tcl1 Tcp11x2 Tdp2 Terf1 Tgif1 Thnsl2 Timp1 Tjp1 Tjp2 Tk1 Tm4sf5 Tmc6
Tmc8 Tmem132c Tmem132e Tmem232 Tmem59l Top2a Tor3a Trip12 Tspan8 Tubb5 Tubg2 Ube2a Upf3b Usp3 Usp44 Usp9x Vsig10 Vsx1 Wdfy3 Ypel3 Zfp365 Zfp449 Zfp462 Zfp467 Zfp773

Down-regulated or lower (250):
Dll3, Luzp4, Rps27l, F3, Tex261, Inha, Dmrt1, Pcsk1n, Rpe, Sgcb, Zfp40, Phka1, Scx, Aard, Camk4, Cdc42se1, Uap1l1, Snca, Txnrd3, Slc30a4, Mgll, Gatm, Hcfc2, Runx3, Tuba4a,
Pgrmc1, Slc9a6, Cd55, Nkx1-1, Esx1, Mro, Marcksl1, Dusp12, Itgb1bp1, Asns, Tle7, Prdm9, Rbp1, Prps1, Ppp1r1b, Mzt1, Aldh1a1, Klhl13, Ube2e1, Arhgdig, Dnmt3b, Chadl, Dcaf10, Sec23a, Clu,
Donson, Rhox13, Pth1r, Srm, Amfr, Ndrg4, Fgf13, Zfp809, Anxa4, Aif1l, Plch2, Tcea3, Gbe1, M1ap, Lrpap1, Fam177a2, Ovol1, Vegfb, Cnksr2, Rbp4, Tfrc, Ddx3y, Vps36, Slc29a1, Ogfrl1,
Tmem238, Pabpc4, Ninj1, St8sia5, Hacd1, Btbd1, Kcnip3, Rnd2, Crip2, Mdp1, Mlf2, Cdk6, Crabp1, Tbx1, Mad2l2, Dmrtb1, Simc1, Nbdy, Fam177a, Tmem9, C77370, Gm15107, Ncoa1, Cst9, Cpne2,
Gna11, Dlk1, Me1, Arpc1b, Crybg3, Rfxap, Rab34, Gramd2a, Itsn2, Nrip3, Gatc, Ciart, Sms-ps, Ophn1, Lmo1, Rab28, Pfn2, Vrk2, Slc38a5, Zcchc3, Akt1, Mcmbp, Chmp2b, Galnt12, Trim35,
Igfbp2, Lpgat1, Aqp11, Rps6ka6, Dusp2, Zswim5, Mios, Ostf1, Ilk, Zfp711, Nudt19, Gstm1, Panx1, Nudt22, Reep6, Ly6k, Gja1, Trnau1ap, Cldn6, Ogfod1, Mipol1, Rab11fip4, Pdxk, Asb9, TCTE3,
Myh7, Fkbp9, Zfp398, Ppt1, Tmem184a, Trip6, Dpysl3, Klrg2, Zfp672, 3110053B16Rik, Paqr5, Radx, Bmyc, Mlycd, Gfer, Taf12, Stat5b, Aup1, Snx2, Bnip3, Nt5dc2, Opn3, Serpine2, Decr1, Kit,
Cibar1, Bex2, Mgst1, Bok, Baz1a, Grb14, Ntrk1, Paip1, Gnai1, Mrps2, Rfng, Map3k7, Suclg2, Socs6, Pygo1, Stambp, Alad, Mob1a, Creg1, Slc35b2, Tlcd4, Igfbp6, Lonrf3, Rp9, Tvp23b,
Prss50, Lhx8, Meioc, Rcn2, Tom1l1, 1700013H16Rik, Cpe, Dmd, Phlda3, Fabp3, Gfra3, Fam199x, Steap1, Vezf1, Defb19, Vhl, Mbnl3, Cd63, Tet3, Cthrc1, Kazald1, Sparc, Htra3, Tcp11l1, Nipa1,
Grb10, Nek7, Ccne2, Hgh1, Cited1, Timcc, Sod2, Elovl2, Cc2d2b, Gabra4, Fam90a1b, Steap2, Abce1, Gal, Slc35f5, Ccng1, Gadd45b, Gm15128, Laptm4b, H2bw2, Ccn1, Eif5, Uchl3, Meig1, Rbm46
